Organism: Homo sapiens
Source: Enrichr library Disease Perturbations from GEO
Set type: genes differentially expressed in disease samples or models against controls
Resource: http://www.ncbi.nlm.nih.gov/geo/

Up-regulated or higher (361):
ACP5, ACSL1, ADAMDEC1, ADORA3, ADTRP, AGT, AIF1, AKR1B1, ALDH1A1, ALOX5AP, ANKRD20A9P, ANKRD36BP2, ANKRD40CL, ANLN, ANXA1, ANXA13, ANXA5, APOC1, APOD, APOL1, ASS1, ATOH1, ATP6V0D2, BEX4, BMP4,
BTNL8, C1orf54, C1QA, C1QB, C1QC, C1S, C3AR1, C4BPB, CARD16, CASP1, CASP5, CCL11, CCL13, CCL18, CCL2, CCL24, CCL3, CCL4, CCL5, CCL8, CCNA2, CCR2, CD14, CD163, CD163L1,
CD38, CD68, CD74, CD8A, CD93, CDC6, CDCA2, CDK1, CDKN3, CEP55, CFD, CHGA, CHGB, CHI3L1, CHIT1, CLC, CLCA1, CLEC10A, CLEC2B, CLIC2, CLIC6, COL3A1, COL4A1, COL5A2, COPG1,
CPA3, CPVL, CRYBB2, CSF1R, CTHRC1, CTSC, CTSG, CXCL1, CXCL10, CXCL11, CXCL6, CXCL8, CXCL9, CYAT1, DBI, DEFA5, DEFA6, DEFB1, DLGAP5, DMBT1, DNAJC22, DNASE1L3, EIF5A, ENTPD1, EPSTI1,
ERP27, F13A1, FBLN5, FBXO6, FCER1G, FCGR1BP, FCGR2A, FCGR3A, FGL2, FKBP1B, FLJ35700, FPR3, GALNT4, GALNT8, GBP2, GCG, GGTA1P, GK3, GMFG, GPNMB, GPR171, GPR34, GPX1, GPX3, GRAMD2B,
GSTM3, GZMA, GZMB, H1-2, H2AC19, H2BC10, H2BC12L, H2BC6, H2BC7, H2BC9, H3C10, HBB, HCK, HERC5, HLA-DMA, HLA-DMB, HLA-DPA1, HLA-DQA1, HLA-DQB1, HLA-DRA, HLA-DRB1, HLA-DRB5, HMMR, HOOK1, HSPA2,
IDO1, IFI27, IFI30, IFIT1, IFIT2, IFIT3, IFITM1, IFITM2, IFITM3, IGFBP2, IGHA1, IGHA2, IGHD, IGHG1, IGHG2, IGHM, IGHV1-69, IGHV2-70, IGHV3-23, IGHV3-48, IGHV4-31, IGHV4-59, IGK, IGKC, IGKV1-5,
IGKV1D-8, IGKV1OR2-108, IGKV3D-15, IGKV4-1, IGL, IGLC1, IGLC7, IGLJ3, IGLL3P, IGLV1-36, IGLV1-40, IGLV2-11, IGLV2-23, IGLV4-60, IGSF6, IL7, INSL5, ITGA4, ITGB2, ITLN1, ITM2A, JCHAIN, KCNS3, KIF11, KIF15,
KLRB1, KRT12, L1TD1, LAPTM5, LCN2, LGALS1, LINC00597, LOC100131015, LOC100131541, LOC100131993, LOC100133583, LOC100133862, LOC100190986, LOC100272216, LOC100287927, LOC100293211, LOC100507025, LOC100510495, LOC100510678, LOC100510692, LOC114224, LOC151878, LOC220729, LOC389831, LOC652493,
LY96, LYPD8, LYVE1, LYZ, MAD2L1, MAFB, MALAT1, MB, MBNL1, MFAP4, MIF, MIR181A2HG, MIR4435-2HG, MLIP, MMP1, MMP12, MMP3, MNDA, MPEG1, MRAP2, MRC1, MRPL21, MRPL51, MS4A4A, MS4A6A,
MS4A7, MT1E, MT1F, MT1G, MT1H, MT1HL1, MT1M, MT1X, MT2A, MZB1, NCF2, NCF4, NEK2, NOS2, NPC2, OIP5, OLFM4, OST4, OSTC, P2RY13, PBK, PCSK1, PDK1, PDK4, PDZK1IP1,
PI3, PIR, PLA2G2A, PLA2G7, PLAAT4, PLAU, PLTP, PRAC1, PRDM1, PRDX1, PRIM1, PSMB10, PSMB8, PSMB9, PXDN, PYY, RAB27A, RABAC1, REG1A, REG1B, REG3A, REG4, RETNLB, RGS18, RIGI,
RNASE6, RNF19B, RRM1, S100A8, S100A9, S100P, SAMSN1, SCGB2A1, SEC11C, SEC61G, SERPINA1, SGCE, SLAMF7, SLAMF8, SLC43A3, SLC44A5, SLC51B, SLC71A3P, SLC7A7, SLFN11, SLITRK6, SMG1P3, SNAI2, SPAG4, SPINK1,
SPINK2, SPINK4, SRGN, SSR4, STAT1, STAT4, STMN2, TARP, TCF21, TCN1, TFF3, TGFBI, TIMP1, TMED2, TMEM220, TMEM256, TMEM45A, TNFRSF17, TOMM22, TPSAB1, TPSB2, TREM2, TRGC2, TXNDC5, TYROBP,
UBE2C, UBE2L6, UBE2M, UBE2T, VSIG4, VSNL1, XIST, YWHAE, ZG16, ZG16B, ZNG1A

Down-regulated or lower (239):
ABHD15, ADH1A, AMMECR1L, AMY1A, ANO5, AOC3, APOBEC3A, AQP1, ARHGEF18, ARRDC4, BAMBI, BCHE, BLNK, BRINP3, BYSL, C1orf50, C3, C3orf52, CCDC86, CCL19, CCL21, CCL23, CCND1, CCR7, CD19,
CDHR1, CDHR5, CDKN2AIP, CHKB-CPT1B, CHMP4B, CHMP4C, CHRDL1, CLDN8, CLU, CNTN3, CPLX1, CR2, CRIM1, CTSE, CTSV, CWH43, CXCL13, CYP2S1, CYP4F2, DDHD2, DDX3Y, DMXL1, DNAJC25, DPP10, DPP10-AS1,
DVL1, E2F6, ECRG4, EFNB2, EIF1AY, EIF3C, ELAPOR2, ELL3, ENC1, ENTREP1, EPDR1, EPHB3, FAM171A1, FAM174A, FCAMR, FCMR, FDCSP, FGF13, FHL2, FKBP9, FRK, G0S2, GGT1, GGTLC3, GHR,
GJB3, GLDN, GLIS3, GPAT3, GPRC5A, GREM2, HINT3, HLA-DRB3, HOXD11, HOXD13, HOXD8, IGFBP3, IL22RA1, IL7R, INPP5E, IRS1, IYD, JAG1, KANSL1-AS1, KBTBD8, KCNJ2, KCNN4, KDM5D, LAMB3, LAMP3,
LEFTY1, LGSN, LIAT1, LINC00540, LINC01003, LIPG, LOC100288152, LOC100509558, LOC100652770, LOC158402, LOC202025, LOC653602, LONRF1, LONRF3, LRIG3, LRRC57, LRRCC1, LTF, LURAP1L, MAN2B2, MAP3K14, MARS2, MCOLN2, MS4A1, MSMO1,
NCR3LG1, NELFB, NIP7, NLRC3, NLRP2, NOP2, NSUN5P1, NXPE4, P2RX5, PAXIP1-DT, PDZK1, PFAS, PFKFB3, PHYH, PILRB, PLAGL1, PLEKHH1, PMEPA1, PNLIPRP2, POMZP3, PPP1R36, PRAG1, PRKAB1, PRKXP1, PROSER2,
PRXL2B, PTGDS, PUS7, RAD51L3-RFFL, RASSF10, RBM38, RETREG1, RFLNA, RIOK1, RNF111, RNF128, RNF43, RPS4Y1, SATB2-AS1, SCAF8, SCRIB, SDR39U1, SELL, SEMA4B, SERPINB5, SERPINB6, SFN, SGPP2, SH3RF1, SIAE,
SIRAL2, SIRT1, SLC16A9, SLC17A9, SLC2A10, SLC30A10, SLC35F2, SLC44A3, SLC5A6, SNORD123, SOX8, SPAG1, SPATA20, SPATA2L, SPHAR, SPIB, SPON1, SRSF6, ST6GAL2, SYNE3, TBC1D10C, TGFB1I1, TLCD3A, TLE2, TMC4,
TMED6, TMEM117, TNFRSF11A, TNFRSF21, TOR1B, TRABD2A, TRIM73, TTC32, TTI1, TUBB2A, TWNK, TXLNGY, UGT2A3, URB2, USP9Y, VARS2, VPREB3, WDR3, WDR43, WSB2, YTHDF1, ZBTB21, ZC3H12D, ZFP3, ZNF136,
ZNF14, ZNF202, ZNF260, ZNF263, ZNF404, ZNF426, ZNF436, ZNF468, ZNF57, ZNF600, ZNF692, ZNF702P, ZNRF3, ZP3

Gene list: ulcerative colitis DOID-8577 human GSE9452 sample 924
Study: GSE9452
